Silenced gene: GTF3C6
Species: Homo sapiens
Database: CM4AI KOLF21J CRISPRi Gene Perturbation Atlas, Harmonizome

Up-regulated genes (244):
RBL1, SRD5A2, MYO1B, AMOTL2, ARMCX5-GPRASP2, TPPP, GTPBP4, PCGF2, GJB3, CYP3A4, CFAP206, MRPS16, UPF3B, GARIN1A, TWIST1, CLEC18B, C1orf232, KTN1, C1orf226, ART1, NR1I3, CFB, RHEX, RFESD, CCNL2,
C6orf52, C9orf152, HAPLN3, CERS3, TNFSF9, SPHKAP, PKM, CRYGA, CCDC152, KIF24, TMEM18, CIMIP3, SLCO1C1, LOX, CCN6, NFE2, ADAM8, ADGB, LEP, SLC25A15, STAT6, NACC1, TRIM36, PCDHB14, TM7SF2,
SST, VCAM1, SERPINA10, PLAG1, PPP1R3A, EEF1B2, ARID3A, PPWD1, MYCBP2, ALOX15B, ADGRB3, PAQR4, UTS2, FAM86B1, MAGEF1, TCAP, MED12, GDPD3, CFL1, H1-10, SLC25A32, UBE2C, SNRPF, GNB3, WIZ,
RNF151, RPS16, FZD1, PTGS1, NINJ2, NMUR2, DCT, MRPS27, BTK, SHC3, SP100, TAS2R60, GREB1L, CSF3R, MYPN, TMEM151A, STYXL2, SLU7, RPLP0, IFITM10, SLIT1, TMEM94, CCDC8, ZMAT5, ZNF541,
ELFN2, DRC1, ST18, GLT6D1, TRIM15, LLGL2, RGS4, NPW, NFAM1, MAGED4, SERPINB7, SERP2, DNAJB13, CLXN, NXT1, PPP1R27, IZUMO4, RPL34, TAS2R46, SCN3B, SLC2A2, MAL, PUF60, RAB6D, COL15A1,
RIC3, TAS1R1, STC2, GLYAT, SLC22A7, MAP2K5, LGI1, TMEM169, OLFM1, GRSF1, GARIN4, ROPN1L, HNRNPA3, CACNG3, STMN4, MAD2L2, RCN3, MARCKSL1, TAFA3, ARL2, CYP26C1, DUSP4, PLN, ACKR2, OR5V1,
PLA2G12B, ANKRD30A, CASP2, RBL2, C20orf204, TPTE, MC5R, SCRT1, POTEM, SOWAHB, MILR1, CSNK2A3, KLLN, OR52A5, S100A14, TMSB4X, ROM1, C12orf57, DUSP18, PF4V1, PALMD, NUDT4B, EPS15L1, TRPV6, LCNL1,
FAM186A, FAM111B, ZNF436, DCDC2C, IGFL3, EMP1, CAPSL, RGCC, ZFP92, BHMT2, UMODL1, DIRAS2, OR2B6, LTBP1, SPX, CPA4, DAO, KLB, PLGLB2, TBX21, ARHGEF12, CEACAM20, RPRD1A, ANKS1B, ALG10B,
CD52, C5orf46, FATE1, TMEM256, TXNRD3, IGLL1, MFAP5, COLEC10, ATP6V1G1, CTRC, COL6A5, CCL15, SAMD15, EMCN, LCT, CPNE1, TSPO2, GLT1D1, RAG1, RGS8, TENM4, BCL2A1, ACY3, ZC3H8, MASP2,
SESN2, FOXC1, SRL, SOAT2, VCX3B, C7orf33, OR8H1, CYSLTR1, TACR2, DCAF4L1, SP6, NXPH4, NDST4, APOC4, HJURP, GLYATL3, MCAT, PYCR2, CHIT1
